Gene list: BF-31-BY55_0.1uM
Species: Homo sapiens
Database: Harmonizome dataset NIBR DRUG-seq U2OS MoA Box Gene Expression Profiles
Description: Dose=0.1uM, 5-[1-Fluoro-3-hydroxy-7-(5-hydroxy-4,4-dimethylpentyl)-naphthalen-2-yl]-1,1-dioxo-1,2,5-thiadiazolidin-3-one (Novartis, 17747296)
Link: https://pubchem.ncbi.nlm.nih.gov/compound/17747296
Set type: drug perturbation
Association: gene-drug perturbation associations by differential expression of gene following drug perturbation
Measurement: gene expression by RNA-seq

Increased expression (32):
- SERP1 (stress associated endoplasmic reticulum protein 1)
- PPDPF (pancreatic progenitor cell differentiation and proliferation factor)
- RPL31 (ribosomal protein L31)
- RPLP1 (ribosomal protein lateral stalk subunit P1)
- HSPB1 (heat shock protein family B (small) member 1)
- PHPT1 (phosphohistidine phosphatase 1)
- MTA3 (metastasis associated 1 family member 3)
- PGP (phosphoglycolate phosphatase)
- RHOG (ras homolog family member G)
- RPL28 (ribosomal protein L28)
- TNNT1 (troponin T1, slow skeletal type)
- WDR13 (WD repeat domain 13)
- C19orf33 (chromosome 19 open reading frame 33)
- AP2S1 (adaptor related protein complex 2 subunit sigma 1)
- COX8A (cytochrome c oxidase subunit 8A)
- VAPA (VAMP associated protein A)
- FAU (FAU ubiquitin like and ribosomal protein S30 fusion)
- EIF5AL1 (eukaryotic translation initiation factor 5A like 1)
- RPLP0 (ribosomal protein lateral stalk subunit P0)
- GNA12 (G protein subunit alpha 12)
- FBXW5 (F-box and WD repeat domain containing 5)
- PRRX2 (paired related homeobox 2)
- CAMTA1 (calmodulin binding transcription activator 1)
- SSBP3 (single stranded DNA binding protein 3)
- CDC20 (cell division cycle 20)
- KCNN4 (potassium calcium-activated channel subfamily N member 4)
- RPL18A (ribosomal protein L18a)
- RPS2 (ribosomal protein S2)
- MYL6 (myosin light chain 6)
- GPS2 (G protein pathway suppressor 2)
- RPLP2 (ribosomal protein lateral stalk subunit P2)
- RPL35A (ribosomal protein L35a)

Decreased expression (4):
- PHKG2 (phosphorylase kinase catalytic subunit gamma 2)
- COMMD1 (copper metabolism domain containing 1)
- SRSF9 (serine and arginine rich splicing factor 9)
- DHRS2 (dehydrogenase/reductase 2)
